# EHMT2

Organism: Homo sapiens
Source: Enrichr library LINCS L1000 CRISPR KO Consensus Sigs
Set type: genes differentially expressed after knockdown, knockout, mutation or overexpression of the named gene
Resource: https://maayanlab.cloud/sigcom-lincs/#/Download

Up-regulated or higher (248):
ABCA8, ABHD4, ACSL5, ACTB, ADH1B, ADM, ADRA2A, AGR2, AKR1B10, AKR1C3, ALDH1A1, AP1S1, APOA1, APOB, ARHGEF3, ATF3, BAMBI, BSG, BST2, BTG3, C1QA, C1QB, C1S, CD163, CD320,
CD59, CD70, CDC42EP4, CDKN2A, CGA, CHGB, CHIC2, CHP1, CIAO2B, CLIC3, CLTB, CRYAB, CTSB, CTSE, CXCL10, CXCL13, CXCL14, DDA1, DHRS2, DIO2, DKK1, DLC1, DLK1, DMD, DNAJC12,
DSP, DST, ECM1, EDNRA, EFNA1, EGR2, ELOB, EMP1, ETFB, ETHE1, F2RL1, FABP5, FBLN5, FGF13, FGF9, FILIP1L, FXYD3, GABARAPL2, GABRP, GBP1, GBP2, GCH1, GNAS, GPC3, GPNMB,
GRIA2, GRK5, HEPH, HERC6, HEY1, HILPDA, HMOX2, HOPX, HPGD, HSD17B2, HSPB1, HSPB8, ID3, IFI27, IFI35, IFI44, IFI44L, IFI6, IFIT1, IFIT2, IFIT3, IFITM1, IFITM3, IKBKE, IL13RA2,
IL32, IRF1, ISG15, ISG20, ISLR, JAM2, JAM3, JMJD6, JPT1, JUNB, KLF4, KLF6, KRT17, KRT18, KRT5, LAMA2, LAMB1, LGALS3BP, LHFPL2, LPIN1, LPL, LTF, LY6E, MAGEA1, MAGEA12,
MAGEA3, MAGEA6, MAP1LC3B, MCL1, MFAP2, MKNK1, MMP19, MMP7, MOXD1, MSX1, MT1E, MT2A, MTMR11, MVP, MX1, MXRA7, MYBPC1, NPY1R, NR1D2, NR1H3, NUPR1, OAS1, OAS2, OASL, OLFML3,
OPTN, PALLD, PAM, PARP12, PAX6, PDGFRA, PDLIM2, PDZD2, PEG10, PEG3, PGC, PHLDA1, PIGP, PIM1, PLAC8, PLIN2, PLS3, PMP22, POMP, PPIC, PRMT1, PRR5, PSMB3, PSMD10, PSMD8,
PTGIS, QPRT, RAB5C, RAB9A, RABAC1, RALA, RBM34, RBP4, REEP1, RELB, RGS2, RHOBTB3, RHOC, RRAS, RSAD2, RTP4, S100A10, S100P, SAT1, SCARB2, SDC2, SELENOP, SERPINA1, SERPINA3, SERPINA5,
SERPING1, SGCE, SIRT3, SLC26A3, SLC67A1, SLN, SMAD5, SNAI2, SOWAHC, SPINK1, SPINK2, SRC, SRPX, SV2C, TAGLN2, TAX1BP3, TCEAL9, TCIM, TCTA, TENT5A, TF, TFF1, TFF2, TGFB1, TGFBR3,
TIMM17B, TIMP1, TM4SF1, TMEM100, TMEM14A, TNNC1, TNNT1, TPBG, TSC22D1, TSPAN13, TSPAN8, TTR, TUBB2A, TUBB2B, UBE2S, USP18, VAMP5, VPS72, VSIG4, WASL, WEE1, XAF1, XBP1

Down-regulated or lower (244):
CXCL5, PRPF4, DDX3Y, HBD, MSLN, SALL1, INTS1, SUPT16H, FHOD3, PRG2, SLCO4C1, ZHX2, BCL11A, EIF1AY, CLEC4A, COL18A1, GREM1, KDM5D, CRYM, LTBP3, NCAPG, CNPY3, ASRGL1, AHSP, PATZ1,
GOLT1B, MBNL1, STAG3, CRISP3, RRM2, PCCB, CD46, KCNJ15, ZNF274, SLC31A1, THSD4, KYNU, FBXW2, LRP2, DFFB, FASN, LRRC8B, ADO, ALDH2, CCL17, IDH2, RARRES1, CYP1B1, PF4, CSPG4,
DDX21, MPO, FAM149A, GALC, NEO1, AGL, RBM47, ATP6V0A4, FCGR2B, DDAH1, SRGN, PRTN3, EHHADH, FADS2, LRRFIP1, RNASE6, NCOA3, CXCL1, ARG1, RTN3, HELLS, ELOVL5, DEGS1, HMGCS1, MNS1,
SHCBP1, KLK7, ERBB3, VANGL1, CYP4F3, LEPR, XK, SERPINB3, TM7SF2, SIRPA, UCHL1, FEN1, ARID1A, DVL1, IL7R, CLGN, NETO2, EPHB2, PAPPA, SPCS3, CR2, BPI, IARS2, HOMER2, FLG,
SRRM1, PIK3CB, CSGALNACT1, CDC42BPB, ARHGAP32, SLC3A1, CCNL2, EREG, PTPRK, GLB1L2, CYP26B1, ATXN10, ALDH8A1, KPNA6, ALCAM, RPS4Y1, MTFR1, ITGB3, APBA2, HDAC4, CA2, KLK3, DHTKD1, ADGRG6, SERPINB4,
IRAK3, S100A12, CDH6, PLN, NVL, APMAP, CST6, OLFM4, WFDC2, VCAN, CD40, PPOX, RXRA, HBB, NUDT15, DHDDS, WDR7, GNPTAB, ECT2, CCR2, OVGP1, BANK1, FAM111A, NUP107, WDR3,
QPCT, LRRC47, STEAP1, ARHGEF4, G0S2, STARD7, ARNT2, MCM6, RGS5, DPYS, AKAP8, EIF3L, OXA1L, GRB14, ELANE, PECR, S100A8, SLC17A3, SLC38A2, EPHA4, FECH, FXYD2, CHAC1, KCTD12, TBL1XR1,
SQOR, CALM3, CC2D2B, ZNF423, FANCI, GALNT14, SFPQ, TFPI2, RETN, ST3GAL6, MNDA, CDK11A, AZU1, NACC2, ARHGAP22, TMEM63A, ZNF544, CSF3R, ITGA4, AZIN1, RNASE2, IPO13, CCKBR, PHF20, PSMD5,
SPINT2, VTCN1, NQO2, MYB, TBC1D31, DHCR24, COL9A2, CEACAM8, FADS1, ABCC4, CLEC11A, NMU, DNTT, PKD2, BCAM, DEFA4, NCAPG2, ZBTB18, KCNN2, MUC4, FBXO28, PGLYRP1, MS4A3, KIF23, TSPYL5,
TOR1A, SPC25, CMPK1, SLC4A4, DSC1, MFN2, LY75, PPP1R1A, QKI, SERINC5, LRP8, CTBP2, TARDBP, HSD17B4, HAL, MKI67, LCN2, E2F8, NOTCH3
